GSE239844 11 V 5 CRIZOTINIB HUMAN
Homo sapiens, Enrichr library RummaGEO DrugPerturbations 2025

Study: GSE239844
Set type: genes differentially expressed after treatment with a drug or compound
Resource: https://rummageo.com/

Up-regulated or higher (494):
TNFRSF18 TLE1 ZNF618 KRT6B TNNI1 MYO1D KIAA0513 SLC6A8 CLOCK DSG2 CHMP4B CTNNBIP1 PRR32 KIAA0040 RABGGTA POC1B-GALNT4 DDX24 TMEM9B LPIN2 HIF1A BRK1 CHD6 SNRPN SCAMP2 CARD11
H4C15 C1QL3 DOCK3 IQSEC2 PDK3 RREB1 ZYG11A S100A11 AK4 SOX4 BCAP31 NBDY CXXC1 ASB2 HSBP1L1 TTLL11 APCDD1 ATAD3C ADAM10 FNDC3B ZNF609 NOMO3 POM121L2 DYNLL2 MYO3B
DDR1 CHEK2 DHRS7 CCDC160 UNC79 APOLD1 MYH10 B3GNT5 OCIAD1 AMY1A DYRK1A VAC14 GRIPAP1 S100A2 CHL1 GATA6 NPTN CLEC7A IFT70A SPINT2 FBXO2 RLIM HLCS RHOC TEP1
IDUA TYW1B HELB STK11 KRTAP5-1 SHROOM3 PSKH1 CGN KCNK4 FOCAD BTBD7 CAPN1 KITLG H2BC4 EXOC4 VAV1 RNASEH2A CLIC2 TMEM87A AMMECR1 CDH26 MSI2 CXCL16 ASCL5 DUSP16
SH3BGRL3 EVPLL ERG RNF43 GON4L ACTBL2 INO80D TSPAN13 BSDC1 MMP28 IKZF1 ACOT8 IRX3 ZNF827 GSPT2 GSTZ1 TCHHL1 SELL NPBWR1 SFMBT2 GOLGA8B NDUFB1 TRPS1 DNAJC5 RNF123
IDS CDC42SE1 CSRP3 CPNE4 HERC5 PPP1R3F CBX4 BCKDHA RABL2B H2AC6 DMRT2 CNOT12 FAM117B RUNX1T1 DERA MAP3K9 TFAP2C AGAP3 MBNL3 CBARP KDM5B PIP4K2C KERA RUNX1 TMEM134
KDM5A NUDT16 CAPN13 ESRRA PDCD6 DRD1 PACS2 PPP1R14C GRID2 TACSTD2 B3GNT3 PLPP6 ORMDL2 ZNF407 MACROH2A2 TSG101 CNDP2 RGPD1 UBL4A CHMP2A H2AC19 CNKSR1 SLC35C1 LMAN1 TMEM185A
GAK UGDH IRF6 GRHL2 ARHGEF35 CCDC24 TRIB1 MYO5B GLB1L SULT1A1 CIART CRYBG3 ZNF687 TRIM16 SMPD1 FTH1 AP5M1 POFUT2 MBOAT2 MYD88 BAHCC1 GPRC5A NAPSA CCZ1B NIPAL2
DOK6 ZNF606 AGPAT3 IFNAR2 PIP5K1C FBXO32 ZNF75D PPCS ZNF467 CD99L2 SSR4 CCNK KDF1 GAL3ST3 PTK6 SYNPO2 DLGAP1 TPBG PRR5-ARHGAP8 CDC50B BCOR GLOD5 XIAP CASP6 MANEAL
LPO MAL2 UBE2H DENND4C ELOVL4 ALDH1A3 IMMP2L HOMER2 MECP2 CUEDC1 CCDC97 BRWD3 DMRTA1 TSPAN31 KLHL9 CRAMP1 KDM6B ETFRF1 TMEM233 FREY1 COCH LDHC PCED1B TSPAN17 RNPEPL1
CYB561D1 PCDHGB4 GBA2 NLRP1 UTP3 PPP2R5B ATXN1 PLXNA3 ZNF599 OCRL TMC4 H3-7 KMT5B TRPM4 ZDHHC24 N4BP1 NADSYN1 WDR7 PLPPR1 FAM110C ATP2C2 PGAP6 EOLA1 ENTPD4 OCIAD2
CHST9 CYP7B1 TMEM102 MFN2 DENND2D SELENOW STXBP2 MXD1 TRIM6-TRIM34 WNT5B PLEKHA5 VAMP8 HEPHL1 C1orf210 EDA2R CCR1 FTL SLC25A23 OVOL1 SLMAP FAM78A FBXW10B SNX18 CYB5A ZSCAN2
BCL11A USP8 PLXNB1 PTGS2 LRATD2 TUBGCP6 CORO1B BCL9L TNIK POLR2J3 FRYL RORA RPL17-C18orf32 SLC16A4 BAZ2B TTC22 IDH3G ZFHX4 RPL15 LRRC37A3 WDR45 GLMP BTBD6 PTGR3 C18orf32
TUSC3 OTUB2 BEX4 EPHB4 CD276 HS3ST3B1 GMIP GRIK5 FAM3A SMARCA1 NME5 EOLA2 BET1L GPR87 SLC44A3 EPS8L2 TAF10 MFGE8 JMJD8 SMAD3 TEX9 CTRB1 BCL9 SLC37A1 ZNF117
NR2F1 CPEB4 MAPKAPK3 MGST1 WFDC10B TMEM184A SOWAHB SFTPD TBKBP1 RPL9 MROH1 LTN1 JUND ZCCHC2 H2BC21 ARSA TEK TNFSF15 FBXW5 FZR1 ERV3-1 TBC1D13 TSTD1 CCDC9B F11R
TIPARP DNASE1L1 ESRP1 EEF1A2 LMF1 NKRF DSPP SMIM14 TBC1D10C STAP2 PPP1R3D THNSL2 UBQLN2 FAM174B B4GALT3 LTBR FAM120AOS ATP6AP1 CLDN8 KCNK1 AREG DAPP1 NKX1-2 ERAP2 ATP11A
RAB39B GOLGA6C TXNDC11 HS3ST1 PSD4 TSHZ1 PGBDF BHLHE41 STON2 NDUFA12 TMSB15B ZNF641 MMACHC PIK3C3 SLC75A1 ZBED5 WDFY3 LAMA4 LRATD1 GAA CCDC88B ENOX2 MRPL20 RRAGA KRTCAP3
GGT7 ACSM1 RNF111 RWDD2B KDM2A CLK3 MAGED4 PTGFRN PXK RNF141 TMPRSS11F RAB43 SEL1L3 CAAP1 ARHGAP8 AHR STK26 GASK1B NAP1L5 MPC1 H1-10 HOOK1 ZNFX1 CAMSAP3 ST6GALNAC5
B4GALT7 CLCN7 SPTY2D1 ZDHHC21 CRB3 MPZL3 SYK SSBP3 GSTM1 DSC3 CAMK1D MEIS2 PRSS21 MBD1 IGSF3 RAP2C SIRPA EPCAM STOML1 HS3ST3A1 DOK5 DYNLT3 MARVELD2 SLC12A9 RABL2A
PI4KB ZNF813 DMTN WDTC1 BAIAP2L1 GSN NOL4 GPC3 TLE5 PZP POLR2B ATP9B IRX6 NEO1 SVIL PIGN BICDL1 SPINT1 KIF26B

Down-regulated or lower (700):
NUP37, DSC3, KIFBP, PHB1, CD99, ERGIC1, ASMTL, PSRC1, RADX, TUBB2A, MAPK1, TMPRSS4, RBM22, PLEKHO1, LRRC37B, HTRA1, HEG1, CAMKK2, CLIP3, COL23A1, TENM2, SDHA, COL4A2, FBLN1, PCID2,
CCHCR1, AAMP, PIK3CG, HACE1, RIPOR3, ERAL1, INPP5F, SBF2, FBXL16, CASC3, SV2A, GATA2, BLTP2, SYDE1, SUSD2, COL4A1, KCNIP3, NELFE, RPL7A, TFAM, APBB1IP, AP1S2, CLDN11, USP13, TGFBR3,
KIF20B, SPOCK1, RPL29, SCARB1, PSPH, STAT5B, GNB4, SCN8A, CSF2RA, DBH, CCBE1, CAVIN1, SLFN11, SLC22A4, GRID1, MPHOSPH9, RPL38, CEP57L1, IPO5, EBPL, DAXX, PLCB4, MCAM, PTPN23, PRKCE,
ACSS3, MTHFD1, SMAD5, MED24, DPYSL3, FKBP10, PAG1, ECI2, FNDC3A, MYH8, NDUFB9, COA3, NBPF8, ZNF354C, TOP2A, KIFC1, EN1, TRIAP1, AXL, PALM, DST, MRPL45, ALDH1L1, CADM3, SKA2,
TOMM34, SDK1, NEMP2, ARSL, EFTUD2, NOB1, LIX1L, PKN3, MAP3K7, NDUFS4, DEPDC1B, C11orf87, PTGFR, PDE10A, DOCK2, PLK1, PHETA2, TAF5, NOL12, SLC16A1, EIF4A3, STK32C, CASZ1, ABCA3, LSM11,
FSCN1, NXPE3, RASSF3, HHIP, ZNF888, NNMT, CLIC4, CCDC88A, POGLUT2, PPOX, ZNF511, APPL2, SGCE, RPL27, CHN1, AARSD1, PDCD11, EIF2B1, SULF2, CALD1, TCF7L2, SLCO4A1, PCSK6, ADAMTSL4, PCM1,
MRPL43, MTDH, KCNJ8, CUTA, FOXRED2, SLC26A11, DEK, JAKMIP3, BORA, DNMT3B, ITGB1, PIP4K2B, CARD10, ZC3H7B, COTL1, PTRH1, RAB34, DTD2, DMBT1, GTF2H3, MKI67, SF3A2, MBD4, UXT, ZBTB2,
NSRP1, ZNF414, IKBIP, FGFR1, BTAF1, FAM107B, LNX1, P3H2, RET, GSTO1, ANKRD16, ZNF503, COASY, ECHDC3, ARHGAP19, SNRPB, ADISSP, GMNN, ZNF695, CENPV, L2HGDH, AVPR2, PPP2R5D, RPL23A, SCGB1D1,
CD248, SMC3, ZIC2, CDH13, POLR2F, DOCK10, COQ5, PRXL2A, CSTF2T, CDC16, CLMP, ATP5F1C, DIMT1, MRPL9, ANKRD2, COQ3, SLC2A3, CRTAP, RHOBTB2, L1CAM, FXYD5, HROB, EVI2B, CTDSPL, SCARA3,
SRP68, SF3A1, TRPM2, NKX3-2, TUB, SLC17A9, TBC1D1, MRGPRF, MFAP2, RFLNA, DBF4B, RUSC2, LYRM7, PARPBP, ZBED3, EMP3, SLC3A2, PPT2, H2AZ2, PUDP, MSL3B, PARP1, TNNT1, SYDE2, MRPS16,
GLOD4, ENPP1, ZNF585B, CHCHD2, MSRB3, THAP4, SMIM10, ADAMTS7, TWIST2, GPAM, UTP6, OR2T8, FMNL2, NPAS2, RPS10, MOCS2, OTULINL, BNC2, RPL18, ECD, ZNF502, RPS24, NBPF3, ORC3, ALG13,
KIAA0753, SNRPC, TPP2, TADA2A, FLNC, PRKD1, PTPRN2, MYEOV, MALSU1, TLN2, TOGARAM2, SUGT1, RPS23, IGFBP4, GAS2L3, ITGBL1, NUP50, SORBS3, ARL2BP, LAYN, CCDC169, AATF, TMEM97, NSMCE4A, PCGF6,
PTCD2, EFEMP1, TTC7B, RAB8B, TSPAN14, DKK3, CAMK4, RANGAP1, NT5C3B, DDX50, RIMS1, DOCK9, CEP55, FZD2, GSTT1, ABI2, TMEM178B, SEC61A2, GSTT2, ECM1, MCMBP, LDLRAD3, ARTN, ARL6IP6, RACGAP1,
TAOK1, CRIM1, FBL, EGFR, SMARCB1, MAT2A, CTHRC1, NQO2, EHD1, RCSD1, RPF2, TAF9, CPZ, RPUSD3, AKAP17A, TGFB1I1, CEP170, CFH, PCGF2, PCDH10, GJA1, SMTN, ZEB2, ATP6V0A4, EEIG2,
PIK3AP1, COPS5, QTGAL, LOC102724560, JOSD2, NDUFAF2, RAB5C, GTPBP6, VKORC1, PMM1, BLTP3B, MANEA, RPL39L, SEC63, ACADSB, ANKRD33B, PSG11, PRKD3, AURKA, CDCA2, CUL4A, SPARC, ADSL, NLRP2, CDC123,
PLCD3, ARHGEF7, SUV39H2, PRR11, RPS18, MIURF, EBNA1BP2, ARHGAP18, GRHPR, ABRAXAS2, CHEK2, PKN1, NUDT21, CTBP2, GRAMD1B, DES, CDC27, BCCIP, DPAGT1, PIMREG, MELTF, PAX8, PRRC2A, RPSA2, PDE1C,
ARL6IP4, LHFPL6, ELP3, VIM, TRIM7, CYP2U1, RNF149, GIT1, DDB1, MTRR, ADAM12, ZNF256, NUFIP1, H2AC4, CPVL, CYP27C1, SAMM50, FLRT2, ITPR1, ANXA6, DNAJC7, SMARCD1, AQP2, CHCHD4, ERI1,
PSMB3, CALCA, MGME1, PLXND1, FRMD4A, RASL11A, LAMC1, CLSTN1, PEAR1, SHISA2, RAB42, SUZ12, PAPPA, AFAP1L1, TPR, PODXL, PMS1, SNU13, RPL32, TRAM2, CSNK1E, FBN2, ZNF726, TRABD2A, MGMT,
TNXB, DAGLB, DPYSL2, ZNF37A, CHPT1, KIF11, GATA3, POLR1A, ECHS1, NTNG2, TAF3, RNF130, WAPL, TTC28, TMSB10, STAMBPL1, DNAAF5, TXLNG, CYB5D1, RUFY2, ATRIP, ADAMTS10, NBPF10, ARHGAP23, LHX4,
TPX2, POPDC1, PNMA2, ADCK2, FGD1, MRPL19, LRIG1, PXMP2, ZNF850, PLEKHA2, NANS, HINT1, LRPPRC, RBMS1, CTNNAL1, ZDHHC8, SUPT6H, AGTR1, PUS1, CYB5R3, RBM26, MTRFR, PWP1, ZNF528, COPRS,
POLDIP2, ZNF880, KATNA1, BLMH, SLK, RORA, DOCK5, SAR1A, PAPSS2, MOK, B4GAT1, GAREM2, SSH2, CCDC80, SUPT16H, SLC9B2, IKZF5, PHF10, FGFR4, LASP1, TACC2, DHX33, RPP30, VTA1, ANLN,
DOK7, RPS3, ANAPC1, CIBAR1, CWC22, KIAA0930, CHMP7, NOC4L, SNRPD2, FBLIM1, SEC22C, SLC43A1, FAM114A2, GYPC, CHAMP1, OXER1, OSBP2, SMARCE1, PRPSAP1, TMEM200B, CCDC25, RBBP7, ITGA4, SLF2, SLC7A2,
ARHGAP22, ERLIN1, KRTAP11-1, PDLIM3, NPM3, ENY2, FMNL1, ATP8A2, SFSWAP, GTF3C6, SLC9D1, EIF3C, RAVER2, NUMBL, TOX2, PRC1, SCRN1, BPIFB4, CHST13, WASF1, CYP11A1, PCBP3, PM20D2, GCAT, CDK5RAP2,
AFAP1, BUB3, PGAP1, SOD1, HMCES, KCTD20, TCTN2, AQP5, SEMA3D, ITGA6, CDK12, SH3TC1, CDC23, FOXC1, KIF14, PRTFDC1, NBPF1, ADGRE1, MCF2L, WDR46, SERP2, SLC16A10, PPM1F, RPL23, DIABLO,
LRRC34, MRPL40, PLTP, FCHSD2, RARS2, FBXO43, SRGAP1, TRAPPC2, TRAF5, CD200, ZNF438, STX6, NRG2, SOWAHC, SCLT1, NPM1, NF1, IGFBP2, SOX7, XTBD1, CCRL2, GPATCH8, CERK, RPL19, DDX52,
TUBB2B, ADARB1, RAB9A, TIMP2, TMPRSS3, EEF1AKMT2, RPS14, EDARADD, FYN, FHL2, AP2B1, ZEB1, ALPK2, FBLN2, MPV17, EEF1G, RAB11FIP3, IFT38, TLE4, ATF4, RAI1, RTN4RL1, IGFL1, CCDC43, NUAK1,
FSTL1, WWC1, MRPS18B, RB1, UBASH3B, TUBGCP2, CFAP251, EPAS1, XRCC6, LY75-CD302, MGAT5, SLC12A8, LBR, CEP112, OXTR, CCDC9, PARD3, PRMT5, ANTXR1, RACK1, NENF, CARM1, TNS1, DOCK1, ANKRD13B,
MTCL2, ARHGAP17, SEMA3F, SNX3, SYNCRIP, SPECC1L, EFHC1, RPL30, RPL8, BCL7A, TTLL12, BIVM, VGLL3, KHK, GJD3, SNTG2, PRR36, TAF15, MLH1, PROSER2, PTPRM, SERPINB9, GTF2H2C, ANKRD54, RASA2
